# HMG20B

Organism: Homo sapiens
Source: CM4AI KOLF21J CRISPRi Gene Perturbation Atlas, Harmonizome

Up-regulated genes (200):
SPMAP2L, DEFB124, SIGLEC15, PTGIR, DIRAS2, NID1, UNC5B, KLK4, GABRR2, POSTN, TAF4, SLC17A1, APOA5, LDHC, FETUB, OR52E5, TTC24, CD300E, CLNK, GIMAP4, FZD1, KCNA7, AMN, CCNI2, PLCXD3,
RSPH10B2, SYNE3, TMEM229A, ATP13A4, LRTM3, CBX8, SRD5A2, ARR3, CAPN15, OR1B1, SEPTIN8, NUPR1, LRRC32, RPS15, ZNF705D, FMOD, FUCA2, SLC6A4, CCNB3, SDF2L1, ELOA2, RUFY4, H3C6, SIRPB2, LRRC43,
CHI3L1, NPM1, GLRX3, AADACL4, EPPIN, CACNG3, OTC, RPL35A, GPR151, C1orf74, GZMM, HSPA1L, PDCD1, CELA2A, NRSN1, CD96, PCDHGA11, GPR12, KCNT2, BTNL2, GSTM5, FXYD2, ANGPTL3, MYOM3, SERPINB3,
ANKS4B, ZBTB49, RANBP3L, SOX18, ATP10D, FNDC8, KAZN, SLC7A4, WNT16, CATIP, HMX1, FOLR1, DRD3, MUC5B, LY6G6D, GLYR1, GSTT2, DRD2, TSPAN33, CHD9, CD209, IGLL1, PCDHA5, GALR1, RGS4,
RFX3, NTN5, SULT1A4, RAB39B, CIDEA, FOSB, CPLX3, IFNE, GOLGA8R, GALNT15, OR2AG1, HHATL, CPLX4, TAS2R41, HAO2, SLC6A3, MRPS31, COL22A1, GTF3A, GBP4, LOC124906892, CCR10, GPR17, PRG2, GPR62,
TG, CIDEC, NPPA, EML6, COMMD1, ZNF396, GJB1, PGR, HJV, MICOS10, CHRNA6, ARMCX5-GPRASP2, SRPK3, NPIPB9, OR51I2, TMEM235, ZC2HC1B, SIX6, SULT1C4, OR9H1, COL6A5, OR7C1, NFAM1, CCER2, FGF7,
SOHLH1, LAMB3, OR1R1, GYPB, TCF21, MCRS1, TMPRSS13, SPEM1, EYA4, CSRP3, GJB5, LCP2, ITIH6, TAS2R1, TMEM86A, FAM209A, PRSS36, TNFRSF11B, ZFPM1, HAT1, TARS2, MEP1B, C11orf96, CLDN34, CCDC70,
SCRT1, YIF1A, VWA3B, RTL9, MRPL35, SH3BGRL, GPX2, TSBP1, CD1C, CTSF, CREB3L3, TGM3, CRYBB3, HNRNPA3, MAP3K14, LCA5L, DIO3, FBXO2, TTC16, SIGLEC9, DDTL, CCDC152, FKBP1C, ATOH1, RIIAD1
